Organism: Homo sapiens
Source: Harmonizome dataset CM4AI KOLF21J CRISPRi Gene Perturbation Atlas
Set type: gene perturbation
Association: gene-gene perturbation associations by differential expression of gene A following perturbation of gene B
Measurement: gene expression by RNA-seq

Increased expression (232):
SLC22A11, DCAF4L1, NDST4, RAX, PKP1, UNC13C, PNMA5, MYBPC1, SIRPB2, OR2AG2, CDKN2B, ADRB2, BTC, CYP2E1, FABP9, FOXL1, CD6, LRRD1, SLC6A3, GIP, IZUMO3, KNG1, OR52A5, SPINK4, KCNJ9,
PTH2, OVCH1, KLLN, CRYAA, MYL2, GAD2, SPAG6, NR4A3, CLCF1, FGF7, CCDC87, THSD1, PROZ, GNRH2, SLC16A8, CSMD3, GABRA4, GIMAP4, HAS1, GUCY2D, RGPD4, RGPD3, KHDC3L, MAGED4, RNASE1,
RBM33-DT, MT3, MCHR1, BEND2, TAS2R60, PNLIPRP3, DNAAF1, FOXN4, TAF9B, RSPH4A, OR51M1, TMOD4, SELE, PHF24, TMDD1, GNG5B, TMEM238L, PEAK3, CFAP276, TEX13D, UBE2L5, CFAP141, CPLANE2, KASH5, LY6K,
ABCA8, GOLGA6L4, WNT11, EDAR, NXPE4, ATP13A4, OR2A5, LOC107986837, FAM3D, TBX20, ZNF98, SCRT2, TPTE, MSMO1, MROH5, CNTN6, UGT2A1, WDR93, GDF9, PLEK2, CELA2A, CDK5R2, PRR18, CREB3L3, ARHGDIB,
IL23R, CD53, ZNF541, TESPA1, C2orf66, GOLGA6A, ADAM2, TCP11X1, IL36R, RANBP3L, CGB7, MUC17, LCT, EDN2, DYTN, HP, TP53AIP1, KCNK4, KRTAP5-10, ARHGAP27, CLIC5, SHOX2, OXGR1, KCNA6, DSC1,
SEC14L3, TEKT2, QRFP, TYR, KCNA4, CXorf58, CNGB1, TTC24, MB, BTG4, GOLGA8N, EIF4E1B, IBSP, PENK, KLK15, PRDM9, C20orf144, FSHR, CHRNA6, TBX1, UTS2R, SLCO2B1, ARL13A, CDH17, RAD9B,
CMTM5, OXER1, OR52I2, ADAM20, AGR2, NUTM2B, ST18, TMPRSS15, TMEM156, CIB4, NPAS4, APOL6, MLC1, NLRP9, ICAM2, CHRFAM7A, CEACAM16, CYSRT1, CD22, PSD2, RORC, ZMYND10, TMEM52B, DMRTC1, BARHL2,
CD177, ORM2, EMC9, PAQR6, TSC2, NUDT8, DCBLD2, IDH3B, SOWAHD, KCNJ12, GSG1L, NCMAP, PLCXD3, VSTM1, RABL6, DCLK3, RCC2, NFKBIA, PEX3, GOLPH3L, RNF7, COPG2, ARF1, BCL11A, ORMDL1,
WNT3A, RGS8, PBLD, DNAJC3, TAGLN2, CALR3, PDE6C, RAB9A, UGT1A8, OPRL1, BIRC5, ORC2, HHIPL1, R3HCC1, SEC24C, KCNMA1, KLHL13, TET3, PGBD5, PACC1, ZBTB49, ARMH1, ADARB2, FBXO36, RPL5,
MOB1A, MPG, RRAGD, A1CF, KATNA1, UFD1, RIMS2

Decreased expression (92):
LURAP1L, PKD1L1, SPINK6, MAP3K19, ANKRD65, AQP7, GJB3, DAND5, MAN2B2, LBP, CORO6, IRX3, ISLR2, MADCAM1, WFDC13, TMEM184A, GRM6, FAM209A, SQOR, LIF, MYADML2, ZNF835, EFCC1, DUSP9, BHLHA15,
CRYBA4, CPNE6, SPMIP1, LIME1, AHNAK2, GLIS1, AXIN1, C19orf47, TNFSF11, ADM2, MGARP, SLC1A2, STAC3, KYAT3, ACADM, PMVK, ITFG1, PTGFRN, KIAA1549L, RFWD3, KIAA1586, DPP7, ZNF107, FAT2, SGCE,
ZBTB21, ANKEF1, NUP210L, SOD1, RAPH1, PCDH17, TSHR, NPRL2, KCTD20, ZNF202, PHTF2, ANKS1B, SMPD2, SMAP2, MINDY2, SCO1, ADM5, GJD3, ZFP28, ZNF287, PRSS51, CARMIL3, SLF1, FOXO3, IFRD2,
GNAT2, SIAE, AP5M1, H2BC12, ZNF540, DEAF1, KSR1, TXK, AIFM1, TNFRSF10A, KDM5B, HNRNPH1, TNFAIP3, SCD5, ITGA4, TCF25, TCAIM

Gene set: SYAP1
synapse associated protein 1.  (NCBI Entrez Gene Database, 94056)
